Organism: Homo sapiens
Source: Enrichr library LINCS L1000 Chem Pert
Set type: genes differentially expressed after treatment with a drug or compound
Resource: https://clue.io/

Up-regulated or higher (85):
- ABL1 (ABL proto-oncogene 1, non-receptor tyrosine kinase)
- ACAA2 (acetyl-CoA acyltransferase 2)
- ADCY2 (adenylate cyclase 2)
- ADH5 (alcohol dehydrogenase 5 (class III), chi polypeptide)
- AKR1C2 (aldo-keto reductase family 1 member C2)
- AKR1C3 (aldo-keto reductase family 1 member C3)
- ALOX15 (arachidonate 15-lipoxygenase)
- ALOX5AP (arachidonate 5-lipoxygenase activating protein)
- AMZ2 (archaelysin family metallopeptidase 2)
- ANP32A (acidic nuclear phosphoprotein 32 family member A)
- ANXA11 (annexin A11)
- APEH (acylaminoacyl-peptide hydrolase)
- APOA1 (apolipoprotein A1)
- APOE (apolipoprotein E)
- ARHGEF3 (Rho guanine nucleotide exchange factor 3)
- ARID5B (AT-rich interaction domain 5B)
- ARL4C (ARF like GTPase 4C)
- ASRGL1 (asparaginase and isoaspartyl peptidase 1)
- ATP5F1C (ATP synthase F1 subunit gamma)
- ATP6V0E1 (ATPase H+ transporting V0 subunit e1)
- BCR (BCR activator of RhoGEF and GTPase)
- BRD3OS (BRD3 opposite strand)
- C11orf24 (chromosome 11 open reading frame 24)
- C6orf62 (chromosome 6 open reading frame 62)
- CACYBP (calcyclin binding protein)
- CASQ2 (calsequestrin 2)
- CCDC91 (coiled-coil domain containing 91)
- CCHCR1 (coiled-coil alpha-helical rod protein 1)
- CCL25 (C-C motif chemokine ligand 25)
- CDC20 (cell division cycle 20)
- CDH3 (cadherin 3)
- CDHR1 (cadherin related family member 1)
- CEP76 (centrosomal protein 76)
- CERS4 (ceramide synthase 4)
- CERS6 (ceramide synthase 6)
- CFAP45 (cilia and flagella associated protein 45)
- CLPX (caseinolytic mitochondrial matrix peptidase chaperone subunit X)
- CNTN1 (contactin 1)
- COL1A1 (collagen type I alpha 1 chain)
- DDX18 (DEAD-box helicase 18)
- DICER1 (dicer 1, ribonuclease III)
- DNMT3L (DNA methyltransferase 3 like)
- DR1 (down-regulator of transcription 1)
- EDEM3 (ER degradation enhancing alpha-mannosidase like protein 3)
- ELAVL1 (ELAV like RNA binding protein 1)
- EPN2 (epsin 2)
- EPOR (erythropoietin receptor)
- ERLIN1 (ER lipid raft associated 1)
- ESR1 (estrogen receptor 1)
- FBXO9 (F-box protein 9)
- GHR (growth hormone receptor)
- HDGFL3 (HDGF like 3)
- HEMK1 (HemK methyltransferase 1, mitochondrial release factors N(5)-glutamine)
- HLF (HLF transcription factor, PAR bZIP family member)
- HSPH1 (heat shock protein family H (Hsp110) member 1)
- KDM6A (lysine demethylase 6A)
- LGALS4 (galectin 4)
- LOX (lysyl oxidase)
- LOXL1 (lysyl oxidase like 1)
- MELK (maternal embryonic leucine zipper kinase)
- MNAT1 (MNAT1 component of CDK activating kinase)
- NAXD (NAD(P)HX dehydratase)
- NOTCH1 (notch receptor 1)
- NPBWR2 (neuropeptides B and W receptor 2)
- NR2F6 (nuclear receptor subfamily 2 group F member 6)
- OR2B2 (olfactory receptor family 2 subfamily B member 2)
- P2RY2 (purinergic receptor P2Y2)
- PHGDH (phosphoglycerate dehydrogenase)
- PKP3 (plakophilin 3)
- PLS1 (plastin 1)
- PTK2B (protein tyrosine kinase 2 beta)
- PUDP (pseudouridine 5'-phosphatase)
- RAP1GAP (RAP1 GTPase activating protein)
- RBMS1 (RNA binding motif single stranded interacting protein 1)
- RFC2 (replication factor C subunit 2)
- SMC1A (structural maintenance of chromosomes 1A)
- SYK (spleen associated tyrosine kinase)
- TCF3 (transcription factor 3)
- THAP1 (THAP domain containing 1)
- TMCO1 (transmembrane and coiled-coil domains 1)
- TRIM13 (tripartite motif containing 13)
- TWF2 (twinfilin actin binding protein 2)
- VAV3 (vav guanine nucleotide exchange factor 3)
- VWA7 (von Willebrand factor A domain containing 7)
- ZNF132 (zinc finger protein 132)

Down-regulated or lower (59):
- TFDP1 (transcription factor Dp-1)
- DAXX (death domain associated protein)
- CHIC2 (cysteine rich hydrophobic domain 2)
- GPATCH3 (G-patch domain containing 3)
- CD84 (CD84 molecule)
- CD44 (CD44 molecule (IN blood group))
- DIMT1 (DIM1 rRNA methyltransferase and ribosome maturation factor)
- MTCL1 (microtubule crosslinking factor 1)
- OXCT1 (3-oxoacid CoA-transferase 1)
- ARHGDIB (Rho GDP dissociation inhibitor beta)
- ASB1 (ankyrin repeat and SOCS box containing 1)
- LINC01565 (long independently transcribed non-coding RNA 1565)
- H2AC8 (H2A clustered histone 8)
- SYNRG (synergin gamma)
- GOLPH3 (golgi phosphoprotein 3)
- ATP2B1 (ATPase plasma membrane Ca2+ transporting 1)
- IPO13 (importin 13)
- NALF2 (NALCN channel auxiliary factor 2)
- BTN3A1 (butyrophilin subfamily 3 member A1)
- DCAF8 (DDB1 and CUL4 associated factor 8)
- RECK (reversion inducing cysteine rich protein with kazal motifs)
- BHLHE40 (basic helix-loop-helix family member e40)
- CD47 (CD47 molecule)
- FPGS (folylpolyglutamate synthase)
- LRPAP1 (LDL receptor related protein associated protein 1)
- DCPS (decapping enzyme, scavenger)
- SPICE1 (spindle and centriole associated protein 1)
- CCDC40 (coiled-coil domain 40 molecular ruler complex subunit)
- ELMO1 (engulfment and cell motility 1)
- FCER2 (Fc epsilon receptor II)
- DRAM1 (DNA damage regulated autophagy modulator 1)
- KRTAP9-9 (keratin associated protein 9-9)
- MAPKAPK2 (MAPK activated protein kinase 2)
- HIF1AN (hypoxia inducible factor 1 subunit alpha inhibitor)
- ENOPH1 (enolase-phosphatase 1)
- ALPL (alkaline phosphatase, biomineralization associated)
- PTMA (prothymosin alpha)
- AP3S2 (adaptor related protein complex 3 subunit sigma 2)
- ITGB5 (integrin subunit beta 5)
- CCDC33 (coiled-coil domain containing 33)
- KSR1 (kinase suppressor of ras 1)
- IGFBP6 (insulin like growth factor binding protein 6)
- SIGLEC8 (sialic acid binding Ig like lectin 8)
- DCP1A (decapping mRNA 1A)
- LSR (lipolysis stimulated lipoprotein receptor)
- PCM1 (pericentriolar material 1)
- FOXM1 (forkhead box M1)
- EIF4G1 (eukaryotic translation initiation factor 4 gamma 1)
- CD68 (CD68 molecule)
- SNHG20 (small nucleolar RNA host gene 20)
- GFI1B (growth factor independent 1B transcriptional repressor)
- APAF1 (apoptotic peptidase activating factor 1)
- EGFR (epidermal growth factor receptor)
- YKT6 (YKT6 vesicular SNARE protein)
- YRDC (yrdC N6-threonylcarbamoyltransferase domain containing)
- GOSR1 (golgi SNAP receptor complex member 1)
- HROB (homologous recombination factor with OB-fold)
- RPN1 (ribophorin I)
- MYL9 (myosin light chain 9)

Gene set: CPC006 HT29 6H-BRD-K28907958-11.1
